Organism: Homo sapiens
Source: Harmonizome dataset Carcinogenome Chemical Perturbation Carcinogenicity Signatures
Set type: small molecule perturbation
Association: gene-small molecule perturbation associations by differential expression of gene following small molecule perturbation
Measurement: gene expression by L1000 assay

Increased expression (35):
- LCN2 (lipocalin 2)
- SSBP2 (single stranded DNA binding protein 2)
- CARMIL1 (capping protein regulator and myosin 1 linker 1)
- MOK (MOK protein kinase)
- P4HTM (prolyl 4-hydroxylase, transmembrane)
- ABHD6 (abhydrolase domain containing 6, acylglycerol lipase)
- GPER1 (G protein-coupled estrogen receptor 1)
- PRR15L (proline rich 15 like)
- SRC (SRC proto-oncogene, non-receptor tyrosine kinase)
- TBP (TATA-box binding protein)
- HERC6 (HECT and RLD domain containing E3 ubiquitin protein ligase family member 6)
- UBE2A (ubiquitin conjugating enzyme E2 A)
- AMDHD2 (amidohydrolase domain containing 2)
- RAB11FIP1 (RAB11 family interacting protein 1)
- LOC122526780 (uncharacterized LOC122526780)
- EZH2 (enhancer of zeste 2 polycomb repressive complex 2 subunit)
- MCUR1 (mitochondrial calcium uniporter regulator 1)
- PCBD1 (pterin-4 alpha-carbinolamine dehydratase 1)
- GFOD1 (Gfo/Idh/MocA-like oxidoreductase domain containing 1)
- ZNF589 (zinc finger protein 589)
- TSPAN8 (tetraspanin 8)
- HLA-DRA (major histocompatibility complex, class II, DR alpha)
- MLPH (melanophilin)
- CEACAM6 (CEA cell adhesion molecule 6)
- KLF10 (KLF transcription factor 10)
- EGF (epidermal growth factor)
- HDAC4 (histone deacetylase 4)
- ZNF518A (zinc finger protein 518A)
- PARG (poly(ADP-ribose) glycohydrolase)
- FOS (Fos proto-oncogene, AP-1 transcription factor subunit)
- CEMIP2 (cell migration inducing hyaluronidase 2)
- DNM1 (dynamin 1)
- RSBN1 (round spermatid basic protein 1)
- KLHL12 (kelch like family member 12)
- BLCAP (BLCAP apoptosis inducing factor)

Decreased expression (33):
LAP3 IARS2 GTPBP8 CDKN1B GNAS LDHD PCNA CNDP2 ZDHHC6 NUP85 ADI1 TRIB3 CCNB1 OXA1L CCDC86 ERC2 CASP7 DNM1L TCTN1 MRPS7 DNAJA3 SLC35F2 TMPRSS5 NGRN SLBP
DAPP1 PECR PLAAT4 SLC2A9 NXPH4 XRCC2 PRCP LOC102725023

Gene list: CRCGN013_HEPG2_24H:P04
disulfiram 5.0 um perturbation at 24 h in HEPG2 (Carcinogenome)
